Huntington's iPSCs GSE74201
Homo sapiens, Enrichr library RNA-Seq Disease Gene and Drug Signatures from GEO

Study: GSE74201
Set type: genes differentially expressed between conditions of a GEO RNA-seq study
Resource: http://www.ncbi.nlm.nih.gov/geo/

Up-regulated or higher (498):
AASS, ACACA, ACLY, ACTB, ACTN1, ACTN3, ACTN4, ADAR, ADGRL1, AEN, AFDN, AGRN, AKAP12, AKAP8L, ALPL, ANKRD11, AP3D1, APLP2, APOE, ARF3, ARFGAP1, ARID1A, ASCC3, ASMTL, ASNS,
ASPM, ASS1, ATF7, ATF7IP, ATN1, ATP11A, ATP1A1, ATP1A2, ATP2A2, ATRX, ATXN2L, B4GALT5, BAG6, BAZ2A, BBS9, BCAM, BCAT1, BCL9L, BCLAF1, BCR, BLTP1, BPTF, BSG, BST2, BUB1,
BUB1B, BUB3, CABIN1, CACNA1H, CAD, CALR, CANX, CBL, CBR1, CBS, CBX5, CCNB1, CCND1, CCT7, CD24, CDC20, CDC42BPB, CDC50A, CDH1, CDK1, CDKN1A, CEBPZ, CELF1, CELSR2, CENPF,
CERS4, CGNL1, CHD4, CHD6, CHTF18, CIT, CITED2, CKAP5, CKB, CLDN4, CLDN6, CLSTN1, CLTC, CLU, CNN3, CNOT1, CNTNAP2, COBL, COL18A1, COL1A1, COL2A1, COL6A1, COL9A3, COMMD7, CPSF1,
CRABP2, CRIPTO, CSDE1, CSE1L, CSNK1E, CTNND1, CTTN, CYP2S1, CYTH2, DAG1, DBN1, DDB2, DDR1, DDX17, DESI2, DHCR24, DHX9, DIAPH2, DLK1, DNAJB6, DNMT1, DNMT3B, DPYSL3, DSP, DST,
DYNC1H1, EEF1A1, EEF1G, EHMT1, EHMT2, EIF1AX, EIF3C, EIF4A2, EIF4G1, EIF4G2, EIF5, EMC10, EP300, EP400, EPB41, ERBB2, ETV4, FADS2, FASN, FAT1, FAT3, FBLN1, FBN2, FBN3, FDFT1,
FGF2, FGFBP3, FGFR1, FGFR2, FKBP4, FKBP8, FLNA, FLNB, FRAS1, FREM2, FSTL1, FZD7, G3BP1, G3BP2, GANAB, GARS1, GAS6, GCN1, GFPT2, GLG1, GLUL, GNAS, GNPTAB, GOLGA4, GOLGB1,
GPC3, GPC4, GPR176, GSTP1, GTF2I, GTF3C1, GTPBP1, HCFC1, HDLBP, HECTD4, HERC1, HERC2, HIP1, HLA-C, HMGB3, HMGCR, HMGCS1, HNRNPA3, HNRNPL, HNRNPUL1, HSP90AA1, HSPA1B, HSPA2, HSPA4, HSPA8,
HSPD1, HSPG2, HTR7, HUWE1, HYOU1, IFITM3, IGF2BP1, IGF2BP3, IGF2R, IGFBP2, ILF3, INTS1, IRX2, ISYNA1, IVNS1ABP, JAG1, JPT1, KDM1A, KDM3B, KDM5B, KDM6A, KHSRP, KIF1A, KIF1B, KIF22,
KIF2C, KMT2A, KMT2D, KPNA2, LAMA1, LAMA5, LAMB2, LAMC1, LARP1, LARS1, LENG8, LIN28B, LPCAT1, LRATD2, LRIG1, LRP1, LRRC61, LRRN1, LSS, LY6E, LZTS2, MACF1, MAD2L2, MAP1B, MAP4,
MAP4K4, MARS1, MCM3, MCM7, MDC1, MDK, MDN1, MED14, MFGE8, MKI67, MLEC, MMP24, MORC2, MTA1, MTOR, MYH10, MYH9, MYL9, MYO10, NAP1L1, NAP1L3, NASP, NAV1, NCAPD2, NCOR2,
NECTIN1, NEK9, NELL2, NES, NHSL3, NLGN2, NOMO1, NOMO2, NOTCH1, NOTCH2, NOTCH3, NPEPPS, NPTX1, NRDC, NSD1, NUCKS1, NUCLEOLIN, NUMA1, OGT, OLFM2, PARP1, PAWR, PCDH1, PCDH18, PCSK5,
PCSK9, PDCD11, PDIA6, PDLIM1, PDPN, PFKP, PGD, PGRMC1, PHC1, PHGDH, PIM1, PIMREG, PKD1, PKD1P6, PLD3, PLEC, PLEKHG4B, PLK1, PLXNA1, PLXNB1, PLXNB2, PNISR, PNN, PODXL, POLE,
POLR2A, POR, PPP2R1A, PRDX6, PRKCSH, PRKDC, PRKX, PRMT1, PRPF8, PRRC2A, PRRC2B, PRRC2C, PRSS8, PRTG, PTAR1, PTBP1, PTK7, PTMA, PTMS, PTPN14, PTPRF, PTPRS, PTPRZ1, PXDN, QPRT,
QSER1, RAB17, RANBP2, RANGAP1, RAP1GAP2, RBM25, RBPMS, RERE, RIF1, RND2, RNF213, ROBO1, RP11-313J2, RPL18, RPL8, RPS19, RPS6KA3, RRM2B, RTN3, SACM1L, SALL1, SALL2, SALL4, SAP18, SAT1,
SBF1, SCD, SCNN1A, SCRIB, SDC2, SDHA, SEMA4C, SEMA6A, SERPINB9, SERPINH1, SESN3, SETD5, SF3B2, SF3B3, SFPQ, SFRP1, SFRP2, SINHCAF, SLC16A1, SLC1A5, SLC25A29, SLC3A2, SLC6A8, SLC7A8, SLTM,
SMARCA4, SMARCC1, SMC4, SMG1, SNRNP200, SNRPB, SNRPN, SON, SORL1, SOX11, SOX13, SOX2, SPAG5, SPEN, SPP1, SPTAN1, SPTBN1, SREBF1, SREBF2, SRRM2, SRSF1, SRSF11, SRSF5, STAT1, STC2,
STIP1, STRN4, STX16, SUGP2, SUPT5H, SYNE2, SYNGAP1, TAF7, TAOK1, TARDBP, TASOR2, TBCD, TCF3, TCF7L1, TCOF1, TKT, TLN1, TMEM64, TMSB4X, TNFRSF10B, TOP2A, TOP2B, TP53I11, TPBG, TPM1,
TPR, TPX2, TRIM22, TRIM28, TRIM71, TRRAP, TTF2, TTYH1, TTYH3, TUBB, TUBB4B, U2AF2, UBA1, UBB, UBBP4, UBC, UBE2C, UBE2G1, UBE2S, UBR4, UBR5, UGP2, UPF1, UQCC1, USP34,
USP9X, UTRN, VANGL2, VCAN, VCL, VPS13D, VPS39, VRTN, WDR6, WNK1, WNK2, ZBED10P, ZC3H7B, ZFP42, ZIC3, ZMAT3, ZMIZ1, ZMYM2, ZMYM3, ZNF219, ZNF22, ZNF562, ZNF638

Down-regulated or lower (496):
RPS2, MT-CO1, SNRPD2, CRMP1, PGK1, LRIG3, RFLNB, TMED7, PSMB7, RPS23, ARPC4, THY1, TMED9, PEG10, VIM, DCLK1, KIF3B, MEX3D, RPL23AP42, YTHDF2, USP22, PKM, RPLP0, PCDH10, ETS1,
PSMD11, SET, ATP1B3, ILK, BTF3, MT-ATP6, RPS10, RPL15, EIF4EBP2, HNRNPK, UBE2E3, COL5A2, NONO, CD99, CRYZ, MRPS35, SHISA5, RPL4, MTND2P28, RPL19, GNA13, POU5F1, LIN28A, MTND4P12, SNRPD3,
PICALM, TCP1, SEPHS2, PCNX2, CBX3, LAPTM4B, TMSB10, KRT19, HM13, RPL32, RPL7, WDR72, PFN1, GMPS, DYNC1I2, ZNF571, PSMA4, DARS1, MRFAP1, RHOA, ATP5F1C, KARS1, MOB4, PIK3R5, COL5A1,
LASP1, MTRNR2L12, RPL27, NIPA1, FBLN2, PPIB, SELENOW, LEFTY2, BZW1, CCNB1IP1, RAB13, RPL13A, GJA1, RPS16, METAP2, NME2, MID1IP1, PRDX4, SCGB3A2, RPS5, RPL26, LIFR, USP44, C1QBP, SDC3,
OAZ1, PPP1CA, PSMA2, PGAM1, ACOT9, OTUD5, RPS3, KAT7, FSCN1, ACTR2, ITGA5, PGM1, ANP32B, PSMA1, TMSB15A, SPIN1, PIM2, CCNI, CH507-152C13, P4HA1, PEA15, PRDM14, CD9, ARPC2, PABPC1,
HLA-E, DDX39B, PTPN12, MTATP6P1, RGPD5, CST1, LAMC3, IGFBP3, SPARC, S100A11, ITM2C, PARK7, CDC123, RBM15B, RPL23A, SLC25A24, RHOBTB3, MT-ND3, RPS27, RPL3, PCDHGC3, DSG2, HSP90B1, FTL, TBCA,
EEF2, HHLA1, TUBA1A, CST3, MAGEA4, TPI1, SLC39A14, CALM3, SNRPB2, MT-ND5, UGDH, GPI, CPSF3, CASP3, HTT, RPS11, CALM1, OCIAD2, F11R, EIF3E, IGF2, ALDOA, TUBA1C, CLTA, UBE2D3,
MYL6, HAPLN1, HNRNPF, PRDX3, RSL1D1, AC004057, KHDRBS1, EIF2S3, ATP5PO, SOX4, MSH2, CD63, DPPA4, RPS13, NAMPT, FKBP3, BASP1, PLS3, COL4A1, PSMA7, SLC16A3, RPS7, NMRK2, PFDN5, AK4,
SLC20A1, SUPT16H, MTRNR2L8, ALDOC, CD81, H1-0, MIMS2, EIF3L, ATP5PB, EIF4B, HLA-B, CTNNB1, RPL37A, PRDX1, TUBB2B, SEPHS1, MCM4, PPIA, BRK1, KLF7, TYW3, DCPH1, P4HB, EOMES, HAS2,
RBM3, TNIK, EEF1B2, HMGN1, ADH5, IRAK1, RPL14, UBE2V2, NOP53, RHOB, MT-ND4L, GSTO1, GAPDH, SERPINE2, MARCKSL1, TFPI, FZD5, DENR, TPM4, CRK, CDH2, KIF5C, RPL27A, GMFB, MSL3B,
SRP9, RPL10, CFL1, RPL12, RPS24, SNRPD1, MTND1P23, RPL38, MAGEB17, SMN1, CCKBR, RPS18, CDC42EP3, ECHS1, RPS12, RPS3A, GPM6B, COL3A1, EIF2S2, ARG2, RPL41, RPLP1, SLC2A1, COLGALT1, SSB,
GDI2, NANOG, MTRNR2L4, YWHAH, INSIG1, S100A10, RPL18A, RABGGTB, RAB15, RPL31, LTAP1, RP11-466H18, NPM1, CAP1, DDX21, LITAF, EIF4A1, MTRNR2L10, SLC2A3, PHB2, MSN, DUSP16, TXNDC17, SPTLC1, RPL23,
RPS4X, DUSP5, ATP5MF, DCTN2, TUBA1B, RPS25, RTN4, L1TD1, ARF4, NPM3, RPS17, PSMB1, YWHAQ, TOMM20, COXFA4, GULP1, RIMOC1, SLC25A5, ACTG1, UBA52, CMAS, HDAC2, BMPR1A, YWHAZ, CLIC1,
EIF5A, MT-ND2, TRAM1, RPL7A, SPIDR, SRSF7, RPL9, RPL39L, NOB1, SRP14, SLC31A1, MRPL3, PEBP1, MTHFD1, RPL24, ITGB1, RPS27A, RDX, RPL29, HMGB1, IGFBP4, SDCBP, TAGLN2, FTH1, SFXN1,
MT-ND4, LHX1, TPT1, SEC61G, GABRP, SRSF3, PIPOX, TALDO1, CER1, TBC1D23, LARP7, RPS14, RNF7, WASHC4, SNHG32, PHLDB2, RPS8, RAC1, RPL39, PRKAR1A, LAPTM4A, APEX1, SERP1, ERBB4, HSP90AB1,
SPART, LIPA, XBP1, RP11-641D5, ACAA2, RPS21, ANXA2, HMGB1P5, ZYX, FAM162A, MTRNR2L6, RPL36A, PPP1CC, ARLN, RPS15A, VAT1L, CDK4, H3-3B, PTBP3, RPS6, EDIL3, GNB4, PRKD3, H3-3A, FAM184A,
TMEM63A, RBBP4, BNIP3, CTSB, SMS, OLFM1, POLR3G, NIPA2, LEFTY1, CDC42, GRIPAP1, TIMM17B, MMADHC, RPL35, COX7C, MT-CO3, RPL21, TCEAL8, KLF6, PPP1R3B, RPL9P8, PRICKLE1, NACA, SSRP1, CTSC,
LRRC75A, TPM3, RPL11, TMED2, MT-ATP8, RPL10A, RPL35A, IDH1, MT-ND6, EIF3K, CAPN2, PSIP1, KDR, RPL30, PLIN2, ACTR3, MT-CO2, PSMD5, MYL12A, CAPZB, CTDSP2, MTCO1P12, CALD1, PUDP, GABRB3,
PIH1D1, BCCIP, NEDD8, RPL5, METTL9, CCNC, SERBP1, NFE2L3, PRELID1, SLC35A2, HERC2P2, OCIAD1, LDHA, LRRK1, RP11-777B9, SKA3, LDHB, MT-ND1, PSMA3, RPL17, RPL34, ATP5F1A, SLFN13, LCK, TFE3,
RAN, ZNF525, TOMM7, EIF2A, RPS2P5, PQBP1, RPS26, ANXA6, RPSA, QARS, MT-CYB, MTRNR2L1, PPA1, TMEM123, HNRNPA1, RPS20, WDR45B, TUBB2A, HSPA9, TIMMDC1, RPS29
